CPC015 MCF7 24H-pha 665752-10.0
Homo sapiens, Enrichr library LINCS L1000 Chem Pert

Set type: genes differentially expressed after treatment with a drug or compound
Resource: https://clue.io/

Up-regulated or higher (39):
ABL1, ALDH4A1, APMAP, ARHGAP28, ARRB2, ATN1, BATF, BHLHE40, BIRC2, CA12, CACYBP, CBFA2T2, CDC14B, CDC20, CHRDL1, CLCN7, CLPX, CLTA, CPNE3, CTTN, DLGAP4, DSG2, EDA, ELP4, ENPP1,
EP400, FDFT1, FRS2, GHR, GMNN, HLA-DRA, HTR5A, HUS1, ITGA8, NAXD, NOTCH1, NRG1, RAC2, TMEM230

Down-regulated or lower (3):
ITGB5, PRUNE1, PTMA
